Gene list: Comparing Islets Obesity Mice GSE122984 1
Species: Mus musculus
Database: Enrichr library RNAseq Automatic GEO Signatures Mouse
Study: GSE122984
Set type: genes differentially expressed between conditions of a GEO RNA-seq study

Up-regulated or higher (250):
1700001K19Rik, 2510039O18Rik, 4833439L19Rik, Abca1, Adcy9, Adgrl3, Adra2a, Ahcyl2, Aldh1a3, Angel1, Ankrd34b, Apol7b, Por, Arhgap6, Arhgef37, Arl10, Armcx4, Asb11, Asb7, Asb9, Asic1, Atic, Atp2a2, Atp6v0c, Atxn1l,
B4galt6, Bace2, Bahd1, Bend4, Best3, Bicral, Bmal1, Bmp1, Btg1, Btnl9, Cactin, Cblb, Ccdc85a, Ccdc92, Cd300lg, Cdhr1, Cdkn2c, Cds1, Chrnb2, Chst11, Cited2, Cmpk2, Cnnm1, Cnnm2, Cnnm3,
Cnst, Col4a1, Cpne4, Crb1, Cyfip2, Dapl1, Dcaf12l1, Defb1, Dennd4c, Dgke, Dnaja1, Dse, Dsel, Dynll2, Efcab14, Esrrg, Fam135b, Fam171b, Fam217b, Fam222b, Fam234a, Fkbp5, Fndc10, Foxa2, Foxj2,
Fyb2, Fzd3, Fzd8, G6pc2, Gaa, Gabarapl1, Gabrb3, Galc, Galnt18, Galnt4, Glis3, Gm15725, Gm3055, Golm1, Gpr158, Gpr161, Gsto2, Gucy2c, Habp4, Hcn4, Hdac9, Hsp90ab1, Hspa1a, Hspa1b, Hsph1,
Ica1l, Ift70b, Ina, Ins1, Irs1, Jrk, Kcnf1, Kcnh1, Elk3, Kctd1, Kdf1, Kif5c, Kl, Klhl38, Kras, Ky, Lcor, Limch1, Lmo1, Lonrf2, Lrch4, Lrp3, Lrrc58, Lrrn1, Madd,
Man1a, Mapk8ip1, Mapt, Marcks, Megf9, Mgat5, Mid2, Mims2, Mpdz, Mreg, Mrrf, Msl2, Msrb2, Psap, Muc4, Myo5a, Ncdn, Nckipsd, Necab2, Nefh, Nkx6-1, Nudt4, Nup210, Otud5, P2ry1,
P3h2, Pabir1, Pamr1, Papss2, Paxip1, Pcdha9, Pcyox1, Peli3, Phf2, Phlda1, Phlpp1, Phyhip, Pip4k2c, Pitpnc1, Plppr4, Polr1a, Pomgnt2, Ppp1r26, Prdm1, Prickle1, Prkd1, Prr13, Pwwp3b, Pxylp1, Rab31,
Rad21, Rasd2, Rasgrf2, Rasl10b, Rbm6-ps2, Rgcc, Rgs7bp, Rhob, Rhobtb1, Rims3, Rnasek, Ror2, Rps6ka2, Rtl8c, S100a1, Sall2, Sall4, Saxo6, Scnn1g, Sh3pxd2a, Sigmar1, Six4, Skic8, Slc1a4, Slc29a2,
Slc41a3, Slc9d1, Smcr8, Smg1, Snx3, Speer4a3, Spock2, Sstr3, Stk32a, Stk32b, Susd6, Syn1, Tafa5, Tbc1d4, Tcf24, Tdrp, Tenm3, Tlk1, Tmem179, Tmem204, Tmem231, Tmem255a, TMEM28, Tmem33, Tmem59,
Tmod1, Tnfrsf11b, Trpc4, Tspyl1, Tspyl4, Uap1l1, Ubap2, Ubqln2, Usp19, Usp31, Vmac, Vps18, Vstm2a, Wbp2, Wdr81, Wdr95, Wiz, Wls, Zc3h10, Zdhhc22, Zfp334, Zfp574, Zfp777, Zmat3, Zxdc

Down-regulated or lower (250):
Ackr3, Stx16, Ptgr1, Lbp, Prph, Vwa7, Entpd2, Pls3, Ifit3, Gm8473, Lynx1, Timp2, Per3, Tef, Cxcr2, Sparcl1, Mical2, Tmc5, Stmn1, Tmem253, Slc44a4, Mmp7, Hand2, Cfap44, Liph,
Cd200l1, Epha5, Sv2b, Bri3, Gfra3, Samd14, Chrnb1, Itgbl1, Loxl1, Prkg1, Lenep, Hbb-bs, Tent5b, Upf3b, Cyp2s1, Hmcn2, Tnc, Hba-a2, Mgp, C030005K15Rik, Slc10a5, Vwde, Glrx2, Stbd1, Pkd1l1,
Flnc, Rbm20, Ca9, Mapk13, Col6a2, Mgst1, Mrgprc2-ps, Sfn, Htr3a, Plp2rt, Ntn4, Rbm3, Tmem106a, Csrp2, Bche, Mn1, Upp1, Plet1, Epb41l4a, AA986860, Tspan8, Dbp, Aebp1, Ntrk3, Anxa1,
Sgce, Kcne3, Crispld2, Fermt1, Sntg2, Dnah2, Vip, Hlf, Nos1ap, Gm10277, Tmem45a2, Ncam2, Scara3, Peg10, Anxa3, Kcnk3, Fam163a, Clmp, Fbn1, Tgfb3, Gata6, Gas1, Cd9, Cpne9, Veph1,
Hbb-bt, Fstl1, Ppy, Pld5, Chl1, Anxa2, Ugt8a, Samd4, Itgb6, Col11a2, Plin3, Emp1, Fam81a, Tgtp2, Pyy, Pde9a, Ahnak2, Palld, Rpia, Spock3, Hebp2, Sema3e, Lrig3, Nr1d1, Rab3c,
Epha3, Ccdc88c, Kif14, Nos1, Zfp950, Ptn, Sdc1, Col1a2, Adamts18, Gm43540, Eef1a2, Cobl, Lgals9, Pi15, Efnb3, Mslnl, Krt19, Lox, Kcnj3, Cplx3, Ermap, Gpr37l1, Unc5c, Plaat3, Lrp8,
Fndc1, Bgn, Lamb3, Cryba2, Dsg1b, Islr, Cd151, Oat, Duox2, Nptx2, Casp12, Olfm3, Stard4, Igfbp6, 4930550C14Rik, Cacna2d2, Cadm1, Sfrp1, Col6a1, Dennd2a, Aacs, Adra1d, Dmd, Stxbp5l, Cd81,
Olfml2a, Tgfb2, Amot, Dlx6, Gm37559, Gm42878, Pou4f1, Cdh6, Fnbp1l, Dtna, Ica1, Pcdh9, Mmp2, Slit2, Abcc3, Ifitm3, Zfp488, Spaca6, Pbxip1, Rtp1, Slc10a4, Hectd2, Uba5, Mdga2, Rsph10b,
Col12a1, Scarf2, Stmn2, Hcar2, Bcan, Lama2, S100a6, Dnah11, Col6a3, Pcp4l1, Vwa5b1, Lpl, Agmo, Epha8, Wdr49, Gsdma, Col5a2, Hba-a1, Nlrp6, Cdh11, Fbln2, Gng11, Gper1, Ccdc63, Luc7l3,
Cavin2, Dbi, Mrgprf, Grem2, Gm9143, Tlr4, Srp19, Ogn, Aspn, Myof, F3, Scin, Ddah2, Mest, Ctdsp2-ps, Ndst4, Medag, BC048546, Serpine2, Col8a2, Thsd7a, Vim, Ass1, AW551984, Tent5d
